Organism: Homo sapiens
Source: Harmonizome dataset LINCS L1000 CMAP CRISPR Knockout Consensus Signatures
Set type: gene perturbation
Association: gene-gene associations by differential expression of gene A following perturbation of gene B
Measurement: gene expression by L1000 assay

Increased expression (250):
AZGP1, MAP7, KDM5D, EIF1AY, FASN, RPS4Y1, IMPA2, DDX3Y, RAPSN, LYN, MBL2, NOTCH2NLA, ZBTB18, LMNB2, CDC20, IRX5, ANKRD10, CHI3L1, CILP, RTN3, RUFY3, PLAAT3, G0S2, ACSL1, TARDBP,
GNA11, LGR4, SERPINF1, PROM1, PTP4A2, COMP, DDAH1, HS3ST1, KCNE4, PTGIS, DGKZ, KIF1A, ZBTB20, LGR5, PPP1R1A, ARID1A, PTPRD, ACAD8, USP9Y, KAZN, H2AX, ENPP1, ELN, DNMT1, GAS1,
DKFZP586I1420, LTBP2, AKT1, KCNS3, EML3, PDZK1, PDGFRL, LSM5, KIAA0930, APOD, APMAP, AGT, FOXM1, MTCL1, PAXIP1, SFRP4, CALCA, DPYSL2, SLC29A1, PSRC1, UBE2S, LRIG1, HMGB3, AGAP1, MLPH,
EMP3, NACC2, DDX39A, SKIC2, PRC1, SNRNP70, AVL9, NSMF, TBC1D16, NAA40, CTBP2, FXYD6, S100A4, POLR2L, SLC38A1, ADO, NOTCH2, EFHD2, APLP2, ABCB6, SUB1, RXRA, LUC7L3, PRKDC, TUBGCP3,
PXDN, GTSE1, TFF3, GAL, PTP4A3, ACADVL, SKP2, NOVA1, LRP8, STK25, ELAC2, KCND3, PLCB3, ASCL1, PAFAH1B3, PAFAH1B1, AKR1B1, CDC25B, OLFM1, EEF1A2, CBX5, AHDC1, FBLN2, KBTBD11, STK26,
PKN1, MTA1, SCAF4, TFF1, DPT, FADS1, TLE2, AZU1, ERBB3, MAPT, MACROD1, PLOD2, IPO9, INSIG1, GPX3, CFP, INTS1, ESR1, MYL1, ZDHHC6, FEN1, TMSB15A, ANAPC2, BCAT2, NSD2,
COL16A1, EIF3B, CRIP1, ABCA2, PRR7, HNRNPA2B1, ADCY9, IPO5, TCERG1, SNRPA, MSANTD2, SLCO1B3, PDLIM5, PHACTR2, ASRGL1, DEGS1, SRRT, HIP1, CYP2A6, RET, MFAP5, CRLF1, AKR7A2, CYP2E1, DHCR7,
SPG7, AKR7A3, CAPN15, CCL19, TXLNA, ALDH4A1, ADCY1, ZWINT, FARP1, CST3, RPA1, COL4A3, ANXA10, ICMT, FIS1, TNFRSF25, USP22, HMGB1, DVL1, LIMCH1, SLC4A2, PDGFRA, PPP1R14B, TPSAB1, DHFR,
NELFB, CBS, PLPP2, TK1, PPFIA4, CLEC11A, LOXL1, TRIO, SOX11, CEP55, CXCL9, HBS1L, KCNN2, GLB1L2, LPCAT1, TRRAP, USP48, ARHGAP29, GRAMD4, DCAF15, CCZ1B, TOX3, ANXA6, FGL1, ME1,
ARGLU1, CYBA, C6, TSPAN12, CFH, DMPK, PYGL, MYO5C, PSD3, IGF1, GTF3C1, OGDH, CUX2, CUL4A, PBX1, MRPL12, SDC3, NBEAL2, GAMT, PILRB, ANP32E, AMD1, LTBP4, IGFBP6, SLC75A1

Decreased expression (248):
IFI27, ATF3, AQP3, XIC, RNF167, HSPA1A, MAGEA3, ID3, LAMP3, HSPB1, IFI44, H2AC6, PI3, GPRC5A, BTG3, ISG15, NEDD9, IFI44L, KRT5, S100A7, JCHAIN, CDKN1A, CSTA, TNFSF10, DAXX,
FXYD3, RGCC, KRT14, CD59, ISG20, MAL, KRT6A, CYP4B1, KRT13, KRT17, IFITM1, REEP5, H2BC5, ROBO1, DKK1, CAMK2N1, LY96, LPAR6, IVNS1ABP, SPRR3, ARHGEF3, KYNU, OAS2, IFI16, ANXA1,
CLIC5, IFIT1, TM4SF1, ETHE1, HSPH1, SPRR1B, PRAME, IFIT3, HSD11B2, ERAP2, ITGA6, SLPI, ACTA2, CAST, CSRP2, SH3GLB1, S100A9, MX1, IFIH1, SERPINB2, BIRC3, PRKCH, MYO1C, CEACAM7, CLCA4,
MT1G, GOLT1B, CD74, CA2, SAMD9, STOM, ADPRM, H1-2, EVI2A, EIF2S3, OAS1, DAZAP2, CHMP5, SLC35A3, IKBKE, PIGP, SLC4A1, CYTIP, SAT1, HEY1, CYP1A1, LEF1, EDNRB, TMEM140, DNAJB9,
ADM, OASL, SP100, ACP5, SMC1A, APOLD1, S100P, CTSS, MAT2B, MCL1, CCN2, RTCA, INPP4B, SPRR1A, PLCB1, IFI6, ARID5B, FABP5, DEFB1, FGFBP1, RGS4, S100A2, ERGIC2, SIK1, ABCG2,
SRGN, ITK, TSPAN31, RELB, TMEM59, SP110, FKBP11, POLDIP2, ENTPD1, RTP4, CCL5, RBKS, LMO2, TUBB2A, FOLR1, TNFAIP3, DHRS9, RHCG, LYPD1, HLA-DRA, HLA-DRB1, HSPD1, IL1B, TRIM29, DRC9,
CD86, GRB7, PRSS21, SLC6A14, CSGALNACT1, GIMAP4, ELL2, ASAP1, KLK10, PEX2, BCAT1, USP18, THBD, PMAIP1, MAGEA12, EPAS1, ATOX1, NDUFB5, RNASET2, MRPL40, RSL1D1, RGS1, AVPI1, TARBP1, CHN1,
SPRR2B, MARCKS, MMD, CD53, CARMIL1, MT2A, GPR171, CCL20, IL2RG, SPOCK2, STON1, RAB9A, ARHGAP15, LIMS1, NBR1, SYT1, ALOX5AP, SPINK5, TSPAN7, CTTN, TFRC, ALDH5A1, SSX1, UQCRC2, KIFAP3,
GIMAP5, LAMC2, NGRN, PDE4B, SLC26A3, MRPS16, AREG, IGBP1, CEMIP, UFC1, C1orf54, ABHD4, HOXB7, HERC6, FZD6, CLEC2B, GPR137B, MTIF2, IFI35, CD55, CXCL8, GPNMB, CD27, RCAN1, APOBEC3B,
NEK7, DNAJC6, PPP1R11, GYPC, FOSL2, ERP44, HSP90AA1, GJA1, S100A8, VAMP8, AIM2, FABP1, DCTN4, COX7A2L, MCTS1, TSC22D1, KPNA4, LGALS3, JUNB, IL1RN, A2M, GNG5, MVP

Gene list: APOL1
apolipoprotein L, 1. This gene encodes a secreted high density lipoprotein which binds to apolipoprotein A-I. Apolipoprotein A-I is a relatively abundant plasma protein and is the major apoprotein of HDL. It is involved in the formation of most cholesteryl esters in plasma and also promotes efflux of cholesterol from cells. This apolipoprotein L family member may play a role in lipid exchange and transport throughout the body, as well as in reverse cholesterol transport from peripheral cells to the liver. Several different transcript variants encoding different isoforms have been found for this gene. [provided by RefSeq, Nov 2008] (NCBI Entrez Gene Database, 8542)
Link: https://ncbi.nlm.nih.gov/gene/8542
